LJP006 MDAMB231 3H-AZD-5438-0.12
Homo sapiens, Enrichr library LINCS L1000 Chem Pert

Set type: genes differentially expressed after treatment with a drug or compound
Resource: https://clue.io/

Up-regulated or higher (36):
- EIF5A (eukaryotic translation initiation factor 5A)
- PTGS1 (prostaglandin-endoperoxide synthase 1)
- GRB14 (growth factor receptor bound protein 14)
- CCL20 (C-C motif chemokine ligand 20)
- PTX3 (pentraxin 3)
- CA2 (carbonic anhydrase 2)
- BTBD3 (BTB domain containing 3)
- SH3YL1 (SH3 and SYLF domain containing 1)
- COL6A2 (collagen type VI alpha 2 chain)
- ADAMTS1 (ADAM metallopeptidase with thrombospondin type 1 motif 1)
- AQP3 (aquaporin 3 (Gill blood group))
- MAL (mal, T cell differentiation protein (MAL blood group))
- VAV3 (vav guanine nucleotide exchange factor 3)
- CA12 (carbonic anhydrase 12)
- TFPI2 (tissue factor pathway inhibitor 2)
- IGFBP5 (insulin like growth factor binding protein 5)
- MAPT (microtubule associated protein tau)
- ADAM12 (ADAM metallopeptidase domain 12)
- GAS7 (growth arrest specific 7)
- STMN2 (stathmin 2)
- MUC16 (mucin 16, cell surface associated)
- CFB (complement factor B)
- STC2 (stanniocalcin 2)
- INA (internexin neuronal intermediate filament protein alpha)
- LUM (lumican)
- PRAME (PRAME nuclear receptor transcriptional regulator)
- ADGRL2 (adhesion G protein-coupled receptor L2)
- ASPH (aspartate beta-hydroxylase)
- TPST2 (tyrosylprotein sulfotransferase 2)
- ASRGL1 (asparaginase and isoaspartyl peptidase 1)
- PIP (prolactin induced protein)
- AKR1B10 (aldo-keto reductase family 1 member B10)
- COL3A1 (collagen type III alpha 1 chain)
- NRN1 (neuritin 1)
- SEMA3C (semaphorin 3C)
- SLC4A4 (solute carrier family 4 member 4)

Down-regulated or lower (37):
- ACKR3 (atypical chemokine receptor 3)
- ACOT9 (acyl-CoA thioesterase 9)
- ANXA3 (annexin A3)
- BAMBI (BMP and activin membrane bound inhibitor)
- BMP2 (bone morphogenetic protein 2)
- C1QB (complement C1q B chain)
- C6orf62 (chromosome 6 open reading frame 62)
- CAV1 (caveolin 1)
- CAV2 (caveolin 2)
- CCN1 (cellular communication network factor 1)
- CD24 (CD24 molecule)
- CDH11 (cadherin 11)
- CHI3L1 (chitinase 3 like 1)
- CREB1 (cAMP responsive element binding protein 1)
- EFEMP1 (EGF-like fibulin extracellular matrix protein 1)
- EIF5A (eukaryotic translation initiation factor 5A)
- FOXO1 (forkhead box O1)
- GULP1 (GULP PTB domain containing engulfment adaptor 1)
- IGHM (immunoglobulin heavy constant mu)
- IRS2 (insulin receptor substrate 2)
- LTF (lactotransferrin)
- MAGEA3 (MAGE family member A3)
- MAGEA6 (MAGE family member A6)
- MAP7 (microtubule associated protein 7)
- MID1 (midline 1)
- NEBL (nebulette)
- PEX11A (peroxisomal biogenesis factor 11 alpha)
- PRDX4 (peroxiredoxin 4)
- RAB9A (RAB9A, member RAS oncogene family)
- RAD23B (RAD23 nucleotide excision repair protein B)
- RBBP7 (RB binding protein 7, chromatin remodeling factor)
- S100P (S100 calcium binding protein P)
- SAT1 (spermidine/spermine N1-acetyltransferase 1)
- SLC2A5 (solute carrier family 2 member 5)
- SMS (spermine synthase)
- TXNIP (thioredoxin interacting protein)
- YWHAE (tyrosine 3-monooxygenase/tryptophan 5-monooxygenase activation protein epsilon)
